# AD-09-TD34_0.01uM

Organism: Homo sapiens
Source: Harmonizome dataset NIBR DRUG-seq U2OS MoA Box Gene Expression Profiles
Set type: drug perturbation
Association: gene-drug perturbation associations by differential expression of gene following drug perturbation
Measurement: gene expression by RNA-seq

Dose=0.01uM, (3R,5S)-N3-Cyclopropyl-N5-((R)-1-ethoxy-4-methylpentan-2-yl)-N3-(5-isopropyl-4-methoxypyridin-2-yl)piperidine-3,5-dicarboxamide, Renin Inhibitors targeting REN (Novartis, 25143367)

Increased expression (5):
RPLP0, DYNLL1, ATP5MF, RPS27, ANXA2

Decreased expression (4):
- TSC1 (TSC complex subunit 1)
- SERPINH1 (serpin family H member 1)
- CADM1 (cell adhesion molecule 1)
- CTSV (cathepsin V)

Link: https://pubchem.ncbi.nlm.nih.gov/compound/25143367
